Organism: Homo sapiens
Source: Enrichr library HDSigDB Human 2021
Set type: gene signatures collected for Huntington's disease research
Resource: https://www.hdinhd.org/

Genes (91):
ADAM19 ADARB1 ADCYAP1R1 AGAP1 AMD1 ANKH ARAF ARHGAP12 ARHGAP44 ATXN7L1 AVL9 BAIAP2 BBLN BMPR2 C8orf44-SGK3 CA12 CDK19 CEBPB CHST1 CNIH2 COMP CPNE5 CTXN1 DDHD1 DEPP1
DGAT2 DHCR24 DIP2B DIPK2A DNAJB1 DOCK9 DOP1B EDEM1 EXOC6B FADS3 FUT8 FZD5 GADD45G GK5 GNA12 GPATCH2 GPR22 HACD3 HES1 HK2 HOGA1 HSPA4L KCTD16 KDM4B KLHL7
LRP5 MAGI1 MFSD2A MIR181C MLLT3 NEU1 NF2 NRBP2 PLA2G12A PLA2G15 PLXNA1 POLR3B PPARD PREX2 RAB11FIP3 RAD51C RASD1 RASD2 REXO5 S100A6 SEMA4C SGK3 SLC25A22 SLC25A40 SNX22
SORT1 SPNS2 STIMATE SYNC TANC2 TEX2 TLNRD1 TRIM67 TSPAN4 UXS1 VASH2 WDR1 WNK2 ZDHHC23 ZFAND5 ZNF189

Gene list: Genes Up-Regulated In Expression In PC12 Cells With AR10Q Upon Ligand Stimulation GSE50383
Study: GSE50383
